# HTRA2

Organism: Homo sapiens
Source: Harmonizome dataset CM4AI KOLF21J CRISPRi Gene Perturbation Atlas
Set type: gene perturbation
Association: gene-gene perturbation associations by differential expression of gene A following perturbation of gene B
Measurement: gene expression by RNA-seq

HtrA serine peptidase 2. This gene encodes a serine protease. The protein has been localized in the endoplasmic reticulum and interacts with an alternatively spliced form of mitogen-activated protein kinase 14. The protein has also been localized to the mitochondria with release to the cytosol following apoptotic stimulus. The protein is thought to induce apoptosis by binding the apoptosis inhibitory protein baculoviral IAP repeat-containing 4. Nuclear localization of this protein has also been observed. Alternate splicing of this gene results in two transcript variants encoding different isoforms. Additional transcript variants have been described, but their full-length sequences have not been determined. [provided by RefSeq, Jul 2008] (NCBI Entrez Gene Database, 27429)

Increased expression (221):
LMOD2, DLL4, CFAP47, OR2A25, VSTM2L, C20orf144, ARL14EPL, DSG1, THBD, MUC13, SEMA3G, PRR18, ZAR1, CCL5, CFP, AKR7L, SACK1A, ITGB1BP2, CASQ2, GMCL2, SLC26A1, OR52H1, SLC30A4, RAX, NR1H4,
TUBB1, KCNJ1, UGT1A6, KCNJ4, TNFRSF6B, HBA1, OR2AG1, TNFSF15, MFAP5, TRIM74, SETSIP, MEIG1, IL2RA, DIO3, PRDM16, MRC1, ETV2, TPPP, PBOV1, DPPA3, FAM221B, MS4A15, MS4A18, CRH, TMEM71,
SLC28A3, SMIM5, OCSTAMP, ITIH4, ARID3C, CLEC12A, STX11, FMOD, PDC, OR52K2, MYPN, OR52E5, KHDC1L, SMCP, CXCL10, PTH1R, CFAP299, DEFB131B, GARIN1A, MYOCOS, CAVIN2, ERVW-1, CES4A, GIPC3, PCDHGC4,
GPR132, RAET1E, SLC22A14, TAF1L, ACR, WEE2, HNF4A, CFHR3, TPBGL, GGT5, ZNF280A, SAMD11, SAA2, CELA2A, NR0B1, UBL4B, C3orf80, IL31RA, FAM43B, TMA7B, STAP1, RHAG, FNDC8, IGFBP1, RGS18,
ARR3, NOX1, CDHR5, CDHR4, SCML4, ITGBL1, PCDHGB2, CMPK2, C9orf57, DMTN, PDCD1, HSF4, SOSTDC1, SMIM22, GP1BB, TBC1D10C, WFDC5, SERINC4, OTOP2, IGLL1, SLC38A3, OR13G1, C1orf105, GPR142, CCDC78,
ZNF835, KLK6, TTC16, TAF7L, CDH19, FAM209A, ITGAD, DNTT, RAB40AL, COL6A5, SLC31A2, FCER1A, IRX4, FGF6, PRSS21, FAM81B, OR5A1, OR5A2, RHOJ, GALP, AOC1, DBH, NEUROD2, AGBL4, CCDC166,
CLCNKA, CETP, NLRP9, PMCH, KCNH3, FGF3, MMRN1, TECTB, TTBK1, CARS1, NTF4, RAB8B, SCN11A, MRO, ATR, ATIC, DDX49, GPR176, CITED2, CREBL2, ZNF862, PARG, PRKAR2B, GAPVD1, PTCHD4,
FABP12, MGAM, MFSD6L, CSF1, STC2, ASGR2, ALDH1L2, NCSTN, ARHGEF2, GPRC5A, TENM2, BAHD1, RPL24, CDH10, LATS2, SH3RF1, SPICP3, LRR1, EEIG2, SGCE, ZFAND3, WARS2, SEPTIN11, FN1, CENPH,
DNASE1, PFDN4, HS3ST3B1, SUPV3L1, HAAO, COX5B, BMF, JAG1, RTN2, EIF2S2, RAB1B, SENP6, RERG, CCDC60, SLIT1, PRDM4, SLC7A11, P2RX7, HIRIP3, DTWD1, EIF2B5

Decreased expression (90):
- CASS4 (Cas scaffold protein family member 4)
- MSANTD1 (Myb/SANT DNA binding domain containing 1)
- CASR (calcium sensing receptor)
- RNF227 (ring finger protein 227)
- ARRDC2 (arrestin domain containing 2)
- RNF44 (ring finger protein 44)
- HIC2 (HIC ZBTB transcriptional repressor 2)
- GMNC (geminin coiled-coil domain containing)
- LGSN (lengsin, lens protein with glutamine synthetase domain)
- RNF113B (ring finger protein 113B)
- MYBPHL (myosin binding protein H like)
- TNNI1 (troponin I1, slow skeletal type)
- BIN2 (bridging integrator 2)
- SH2D7 (SH2 domain containing 7)
- SLC2A2 (solute carrier family 2 member 2)
- ZNF804B (zinc finger protein 804B)
- KCNK17 (potassium two pore domain channel subfamily K member 17)
- PLK5 (polo like kinase 5 (inactive))
- CACNA1I (calcium voltage-gated channel subunit alpha1 I)
- AVP (arginine vasopressin)
- LDLRAD2 (low density lipoprotein receptor class A domain containing 2)
- CMKLR2 (chemerin chemokine-like receptor 2)
- GPRASP3 (G protein-coupled receptor associated sorting protein family member 3)
- GTF2A1L (general transcription factor IIA subunit 1 like)
- KCNA7 (potassium voltage-gated channel subfamily A member 7)
- KY (kyphoscoliosis peptidase)
- DUSP13B (dual specificity phosphatase 13B)
- SPATA31H1 (SPATA31 subfamily H member 1)
- APBB1IP (amyloid beta precursor protein binding family B member 1 interacting protein)
- RAB36 (RAB36, member RAS oncogene family)
- TEKTIP1 (tektin bundle interacting protein 1)
- AHR (aryl hydrocarbon receptor)
- SLC35A3 (solute carrier family 35 member A3)
- CSTF1 (cleavage stimulation factor subunit 1)
- MAP4K5 (mitogen-activated protein kinase kinase kinase kinase 5)
- XPC (XPC complex subunit, DNA damage recognition and repair factor)
- ATP2A1 (ATPase sarcoplasmic/endoplasmic reticulum Ca2+ transporting 1)
- COP1 (COP1 E3 ubiquitin ligase)
- DCAF8 (DDB1 and CUL4 associated factor 8)
- LOXL3 (lysyl oxidase like 3)
- TSN (translin)
- SLC2A1 (solute carrier family 2 member 1)
- ZNF319 (zinc finger protein 319)
- INTS4 (integrator complex subunit 4)
- CLCN4 (Cl-/H+ antiporter 4)
- MYO3A (myosin IIIA)
- H2BC5 (H2B clustered histone 5)
- UNC13D (unc-13 homolog D)
- MSMO1 (methylsterol monooxygenase 1)
- PAPSS1 (3'-phosphoadenosine 5'-phosphosulfate synthase 1)
- FAABTP (fatty acid amide binding transmembrane protein)
- CUL5 (cullin 5)
- UBE3A (ubiquitin protein ligase E3A)
- RBBP7 (RB binding protein 7, chromatin remodeling factor)
- CFAP53 (cilia and flagella associated protein 53)
- FANCD2 (FA complementation group D2)
- BCL3 (BCL3 transcription coactivator)
- KEL (Kell metallo-endopeptidase (Kell blood group))
- GPR34 (G protein-coupled receptor 34)
- ZPBP (zona pellucida binding protein)
- COL9A2 (collagen type IX alpha 2 chain)
- SPHK1 (sphingosine kinase 1)
- ZNF677 (zinc finger protein 677)
- BDKRB2 (bradykinin receptor B2)
- PLEKHD1 (pleckstrin homology and coiled-coil domain containing D1)
- MBIP (MAP3K12 binding inhibitory protein 1)
- FBXO3 (F-box protein 3)
- SACK1B (scaffolding CK1 anchoring protein B)
- LY6G5C (lymphocyte antigen 6 family member G5C)
- GRAMD1C (GRAM domain containing 1C)
- ADAMTS19 (ADAM metallopeptidase with thrombospondin type 1 motif 19)
- STUB1 (STIP1 homology and U-box containing protein 1)
- PAF1 (PAF1 component of Paf1/RNA polymerase II complex)
- FCRL5 (Fc receptor like 5)
- ITPKC (inositol-trisphosphate 3-kinase C)
- TMUB2 (transmembrane and ubiquitin like domain containing 2)
- SUCLG1 (succinate-CoA ligase GDP/ADP-forming subunit alpha)
- MSRB2 (methionine sulfoxide reductase B2)
- ZC2HC1C (zinc finger C2HC-type containing 1C)
- TCOF1 (treacle ribosome biogenesis factor 1)
- TSPYL2 (TSPY like 2)
- TBPL1 (TATA-box binding protein like 1)
- RPRM (reprimo, TP53 dependent G2 arrest mediator homolog)
- PPCDC (phosphopantothenoylcysteine decarboxylase)
- GNA11 (G protein subunit alpha 11)
- TMEM250 (transmembrane protein 250)
- PRR5 (proline rich 5)
- ICAM3 (intercellular adhesion molecule 3)
- BMPR1B (bone morphogenetic protein receptor type 1B)
- ZNF768 (zinc finger protein 768)
